Gene list: Prostate univariate multivariate logistic regression, PMC6438015 (Table3)
Species: Homo sapiens
Database: Enrichr library Table Mining of CRISPR Studies
Study: PMC6438015
Set type: hits from tables of published CRISPR screens

Genes (9):
- ETNK2 (ethanolamine kinase 2)
- NRG1 (neuregulin 1)
- NUDT10 (nudix hydrolase 10)
- KCNJ15 (potassium inwardly rectifying channel subfamily J member 15)
- MEIS2 (Meis homeobox 2)
- PDE4A (phosphodiesterase 4A)
- SRPX (sushi repeat containing protein X-linked)
- NTN1 (netrin 1)
- ASB2 (ankyrin repeat and SOCS box containing 2)
